Organism: Homo sapiens
Source: Enrichr library LINCS L1000 Chem Pert Consensus Sigs
Set type: genes differentially expressed after treatment with a drug or compound
Resource: https://maayanlab.cloud/sigcom-lincs/#/Download

Up-regulated or higher (249):
ABAT, ABCC4, ACAA1, ACKR3, ACP5, ADAMTS3, ADGRA3, ADGRF5, ADK, AHCYL2, ALDH1A1, AMACR, ANKRD46, ANOS1, AOPEP, ARHGEF10, ARL5A, ASF1A, ASPN, ASRGL1, ATP5IF1, B4GALT6, BAD, BCHE, BMP4,
BPGM, BPIFA1, BTG3, C1QTNF3, CCL11, CCNB1, CD200, CD96, CDC14B, CDC20, CDC42EP3, CDC45, CDH17, CDK14, CEACAM7, CENPX, CFAP20, CFTR, CHD9, CHI3L1, CHST2, CKB, CKLF, CKS2, CLCA1,
CLCA4, CMC2, CNOT4, COA3, COG2, COLEC12, COMMD8, CP, CPQ, CREB3L2, CTSK, CXCL1, CXCL10, CXCL8, CYP1A1, CYP3A5, CYP4F3, DACH1, DCTN3, DES, DLGAP5, DNAJB9, DNAJC9, DOCK4, EDNRB,
EFEMP1, ENO2, EPHA3, EPHB2, EPHX2, EXPH5, FABP1, FAM3C, FAP, FBXO3, FCGR2B, FCGR3B, FERMT1, FGFR1, FGL2, FIS1, FMOD, GCLC, GEM, GGH, GINS2, GPA33, GPER1, GPR161, GPX2,
GREM1, GSTA4, HAPLN1, HBEGF, HLA-DRA, HMG20B, HMGB2, IFIT1, IFT25, IFT88, IKBKE, IKZF1, IL11RA, ITGA4, ITGB3BP, KAT2B, KCTD12, KRCC1, LAMA4, LAMB1, LEF1, LIPG, LPXN, LYPD1, LYZ,
MAB21L2, MAP2K6, MECOM, MED1, MERTK, MGP, MID1, MKKS, MMP1, MMP10, MMP12, MMP13, MMP3, MMP9, MOXD1, MUC2, MXRA5, MYCL, NAT2, NBEA, NCAM1, NEDD4L, NFAT5, NFATC3, NIPSNAP2,
NPL, NR3C2, NR4A2, OAT, OGG1, OLFM4, PAN2, PBK, PCNA, PCP4, PDLIM3, PFN2, PHLDA1, PID1, PLA2G2A, PLAT, PLN, PLPPR1, POP5, POSTN, PRDX2, PROM1, PRRX1, PSIP1, PSMB9,
PTCH1, PTGER4, PTGS2, PTPRD, PTPRN2, PTPRO, PTTG1, PUDP, RACGAP1, RBBP8, RDH11, REG1A, REG1B, REG3A, RFK, RGCC, RHOBTB3, ROBO1, SAMD4A, SATB2, SAXO6, SCAF4, SCRG1, SDC2, SDF2L1,
SELENBP1, SERTAD2, SETBP1, SLBP, SLC26A2, SLC38A6, SLC4A1, SLC4A4, SLC7A7, SLCO1B3, SLIT2, SMARCC2, SMIM8, SMTN, SOBP, SPON1, SPRY2, SQOR, SRGN, ST6GAL1, STUB1, STX3, SULF1, TCAF1, TCIM,
TCTA, TERF2IP, TGFBI, TMEM100, TMEM35A, TMSB15A, TMX4, TNC, TRAPPC2L, TRAPPC3, TSPAN7, TUBB2B, TXNDC9, TYROBP, UGT2B17, VEGFA, VRK1, WDR59, WT1, XPO7, ZBTB20, ZG16, ZNF277, ZNF423

Down-regulated or lower (245):
ABLIM1, ACTB, ACTN4, ADIPOQ, ADIRF, ADRA2A, AK4, ALCAM, ALDOA, ALOX15B, AMIGO2, ANO1, ANXA10, APOD, AQP3, ARG1, ARHGAP17, ARHGAP29, ARHGAP32, ASNS, AZGP1, BASP1, BCL3, BCR, BDNF,
BEX1, C2CD2, CALML5, CCK, CD36, CD37, CD52, CDKN1A, CEBPB, CGA, CHAC1, CHST7, CLTB, CLU, COMT, COPS7A, CPM, CRCT1, CRIP1, CRISP3, CRYBG1, CSNK1A1, CST6, CSTA, CX3CR1,
CXCL12, DCLK1, DDAH1, DEFB1, DENND5A, DEPP1, DGKZ, DHCR24, DHRS2, DLK1, DNAJA3, DNAJB2, DRAM1, DSC1, DSG1, DSP, EEF1A2, EGR1, EHD2, EIF5A, ELF1, ELF3, EMP2, ENG, ERBB2,
EREG, ETS2, F13A1, FABP4, FABP7, FASN, FBP1, FLG, FST, FTO, GABRP, GALNT7, GNG11, GPAA1, GPI, GREB1, GRINA, HAL, HK2, HOPX, HPGD, HSD17B2, HSPA8, IGFBP3, IL7R,
INHBE, IRF7, ISG20, KLK10, KLK5, KLK7, KRT10, KRT14, KRT17, KRT18, KRT2, KRT5, KRT7, KRT8, LAMA3, LAMP1, LAPTM4B, LCE2B, LDLR, LGALS3BP, LST1, LY6D, LYPD3, MALL, MAOB,
MAP7, MFGE8, MGLL, MPRIP, MTCL1, MYH9, NECTIN2, NET1, NINJ1, NPR3, NPTX2, NPTXR, NPY1R, NR2F1, OBSL1, OLFML2A, OXTR, P3H2, PDE2A, PDZK1, PDZK1IP1, PEA15, PERP, PFKFB3, PI3,
PKP1, PLBD1, PLD3, PLIN1, PLIN3, PLPP2, PLXNB2, POLD4, PPARG, PPL, PRSS3, PRSS8, PSMD8, PTP4A3, PTX3, PUF60, PXDN, QSOX1, RAB11FIP1, RAB25, RABEP2, RAP1GAP2, RASSF2, RBMS1, RELB,
RFTN1, RIPK4, RPS6KA2, S100A11, S100A2, S100A7, S100P, SCGB1D2, SCGB2A2, SDC4, SEL1L3, SERHL2, SERPINB2, SERPINB5, SERPINB7, SEZ6L2, SHOC2, SLC38A1, SLC47A1, SLC67A1, SLC7A5, SLCO3A1, SLPI, SLURP1, SNAP25,
SORBS3, SPATA20, SPINK2, SPINT2, SPRR1A, SPRR3, SSBP2, STAT6, STC2, STXBP2, SUSD6, SV2B, TACSTD2, TAGLN2, TARP, TCIRG1, TENT5A, TFAP2C, TFF2, TFPI, TGFB1, THY1, TIMP4, TM4SF1, TMED3,
TMEM158, TMEM45A, TNFRSF1A, TNFSF13, TNIP1, TPM4, TRIM16, TRIP6, TRPM4, TSPAN8, TSPO, TUFT1, TYMP, VNN1, WASHC4, YBX3, ZBTB16, ZNF750, ZNF91, ZYX

Gene set: CGH-2466
